# PRKCE knockdown 96h A375

Organism: Homo sapiens
Source: Enrichr library L1000 Kinase and GPCR Perturbations
Set type: genes differentially expressed after knockdown, knockout, mutation or overexpression of the named gene
Resource: https://clue.io/

Up-regulated or higher (300):
AAGAB, ACR, ACSL4, ACTN3, ADAM3A, ADCYAP1R1, AGO4, AKIRIN2-AS1, AMH, ANGEL1, ANKMY1, APOBEC1, APOBR, APOL5, ARHGEF38, ATP4A, AVPR1A, AVPR2, AXIN1, B3GALT1, BAIAP3, BBS9, BTRC, C19orf73, C22orf31,
C5AR2, CACNA1B, CACNA1G, CARD10, CBY1, CCDC106, CCDC57, CCDC82, CDKL5, CEP41, CFAP410, CFAP46, CHD7, CLTCL1, COQ7, CPLANE2, CTIF, CUL7, DACH1, DCAF4, DDO, DELE1, DHRS12, DHX34, DKFZP434C153,
DMRT1, DMWD, DPYSL4, DRD3, DRD4, DROSHA, EDA, EEF1AKMT2, EFCAB6, EHMT1, EIF4EBP2, ELAC1, EMX1, EPB41L5, EPCAM, EPHB1, EPM2A, ERC2-IT1, FAM204A, FARS2, FASTKD4, FBL, FBXO38, FBXO46, FCGR1A,
FLJ11292, FLJ20712, FLJ21369, FMO6P, FN3K, FOXC2, FSCN2, GABRA4, GART, GGA3, GHRHR, GJA9, GLRX3, GM2A, GNA11, GNL3LP1, GPATCH1, GPR135, GPR173, GPR32, GPR45, GPR68, GRIA4, GRIN2C, GRIP1,
GRM6, GRTP1, GTPBP1, GUCA1A, GUCY2C, HCG9, HES2, HMX1, HOXA3, HOXD9, HPCAL4, HPS1, HR44, HRH2, HTR7, HTR7P1, HYDIN, IDH3B, IFT38, IL9R, IVD, JAK2, JAK3, JHY, KCNAB1,
KCNC2, KCNK13, KDM4D, KDM5C, KEL, KIAA0753, KIAA1654, KIF25-AS1, KIR2DL4, KLHL18, KLHL35, KLRG1, KRT33A, LAS1L, LBX1, LCOR, LFNG, LHCGR, LIMK2, LMTK2, LOC100130741, LOC100287590, LOC145678, LOC220077, LRIG2,
LRIT1, LRRC3, LY6G6E, LZTS1, MAGEL2, MAP2K5, MAPK4, MAPK7, MARK4, MASP2, MED25, MRM1, MRM3, MRNIP, MRPL46, MRPS2, MTG1, MUC3B, MYC, MYO9B, NBR2, NCLN, NCR1, NDUFS7, NEURL1,
NEUROD4, NEUROG1, NFRKB, NOP16, NPY4R, NR6A1, NUFIP1, OMP, OR2F1, OR3A3, OR5I1, OSBPL7, OTOF, PAX7, PCDHA5, PCDHGA11, PDHA2, PDX1, PGLYRP4, PGPEP1, PHAF1, PIDD1, PIGL, PIGQ, PIN4,
PIWIL2, PLA2G10, PLCB2, PLSCR2, PODXL2, PPIP5K1, PPP4R4, PREB, PROSER1, PSG1, PSTPIP1, PWP1, RAB11FIP2, RAB40A, RABEPK, RAD21L1, RBMXL2, RFC2, RGS12, RHOH, RIOK2, RNF17, RPL21, RPL23AP53, RPL7,
RPS12, RPS14, RPS23, RPS3A, RRAGC, RREB1, RRP12, RRP9, S1PR2, SARDH, SCAP, SDHB, SEC14L3, SERPINA1, SETD4, SETDB1, SH2D3A, SH2D3C, SLC12A4, SLC49A3, SLC8A1, SMIM8, SMYD5, SNAPC4, SOHLH2,
SP2, SPATA1, SPICE1, ST6GALNAC2, STEEP1, STYXL1, SUPT5H, TAF4B, TAF7L, TAP2, TAS2R14, TAS2R16, TBKBP1, TBX1, TBX5, TCP10L, TCTN3, THRA, TIMM8A, TMCO6, TMEM94, TNP2, TPSAB1, TRAP1, TRAPPC6A,
TRBC2, TSKS, TTPA, TUBGCP2, UBAP2L, UBE2D2, ULK4, URB1, USO1, USP22, VAC14, VENTXP1, VPS41, VPS50, WDTC1, WNT2B, WRAP73, WSCD2, XRCC4, ZBP1, ZFR2, ZNF217, ZNF446, ZNF696, ZSWIM1

Down-regulated or lower (300):
KRT8P12, DYNC1LI1, PTPA, BLTP1, CSTF1, TAS2R13, SLC26A1, ACADVL, ZNF484, PGRMC1, NKX6-1, FXYD7, KRT75, SLC9A3, GNAO1, SH3TC2, PTGES2, GATAD1, BAD, BTD, PBRM1, MMP16, CEP97, SCN10A, CTDSPL,
TYRO3, ACOX1, KCTD2, MAP1A, PHTF2, CLCN5, OSBPL10, PRR34, CLASP1, LRRFIP2, RPS6, TUBG2, SLC16A7, TIMM10B, CENPB, F2RL2, RBMY2FP, ATG10, STUB1, MRPL12, MVK, EMC9, ITGB1BP1, NCAPD3, RASSF8,
SOX10, THRB, MINDY2, MON1B, PLK4, LDHB, SNX29P2, PMM1, MELTF, CNTNAP1, KIF15, CDK4, PRRX1, PSMD5, ACTG1, PTK7, AVIL, CUL5, ABI2, TBX2, GLMN, FOXN1, KCND1, FAM168A, C2CD5,
KPTN, NPFF, MAP3K12, AVP, TEDAR, SNAP25, TBC1D29P, CLTB, NME1, OR12D2, CEP68, RAB3A, GNAS, RFXAP, CADM3, CUL3, RPS24, ZNF471, CRH, FCN2, ROM1, TBC1D13, DAO, HSPA12A, GNG3,
PITPNA, TUBA1A, CDKL2, EDRF1, CCNK, GTF2A1, CCDC87, CDK16, H2AX, ZNF142, ADGRG6, DUSP13B, MPL, RPL3L, DSTYK, PHF24, PTMA, TIMCC, SRGAP2, CLSTN1, CTNNA3, CCNF, SCN1B, TNFRSF11B, LPGAT1,
MECP2, NCKIPSD, FGF23, PRR14L, HEATR6, TUBA8, NEIL3, CHRNA6, OSGIN2, KCNJ9, VPS54, PDS5A, ZNF671, ZCCHC4, NCAPH2, DNM1, DLGAP1, FOXN3-AS2, ARAP2, UBC, DCLRE1B, POLR2I, MAN1A2, KCNA2, MON2,
COLEC10, ADAM22, SAP130, CHST10, STOML1, EXOG, PAFAH1B2, MGST2, PPP1R12A, DIS3, BTNL2, H1-1, CAMK2B, ELOVL6, TUBB6, NFYA, ABCG4, GTSE1, TTLL3, PADI4, SMPD1, CHMP1A, NRF1, IGHG1, ARL8B,
PADI3, NEK1, CCNT2, RCVRN, YY2, ATP8B3, SLC6A2, TERF2IP, UCP3, OR1F2P, TTLL7, KRTAP5-9, SNRPD3, LOC730227, KCNC1, CRYBA4, GDF11, CDKN2D, AGFG2, REEP5, AURKA, GAPDH, RFC1, NR2C2, SYNJ2,
KIR3DX1, KLRK1, FGF3, NUP188, RPS18, GTF2H5, LIMD1, ACAT2, ESPL1, AKAP6, RPL41, LGALS8, OR1D2, PDZD7, TNKS, LEF1, KMT2D, CNGB3, GPR52, CCDC28B, SULT4A1, CACNB1, GIPR, LRP10, APC,
IPO9, CFL1, VPS53, MLPH, FBXW2, KRT37, APPBP2, CDT1, SREBF2, CYP1A2, CRISPLD2, ELP6, SFRP5, FSTL4, UBE3A, CYP7B1, EED, CLTC, UBE4B, PDE10A, CFAP45, MKRN2, USP21, DGCR5, MUTYH,
AFF1, SLC22A14, LHX3, SCCPDH, ASB7, CALCB, FOLR2, C8ORF60, MRC2, CASR, SCUBE3, POLR3F, NRXN3, CENPN, CDK2AP1, HLA-E, KMO, ST8SIA5, KTN1, ELOVL1, ALDH1A1, RPS6KB1, SLCO5A1, SCNN1G, SZRD1,
PRKN, MKRN7P, UBA6, SYPL1, AAK1, ATP2B3, REG1CP, TAS2R4, GUCY2F, MRPL49, SRSF11, TXLNA, TPT1, CDK13, OGG1, CLEC1A, ZNF343, HNF1B, IDH3G, MTUS1, HSPA1L, CMPK1, ZNF208, VPS13D, SNTB2
